CPC012 SKB 24H-BRD-A19248578-10.0
Homo sapiens, Enrichr library LINCS L1000 Chem Pert

Set type: genes differentially expressed after treatment with a drug or compound
Resource: https://clue.io/

Up-regulated or higher (23):
- ABCC8 (ATP binding cassette subfamily C member 8)
- ALOX5AP (arachidonate 5-lipoxygenase activating protein)
- APOBEC3A (apolipoprotein B mRNA editing enzyme catalytic subunit 3A)
- APOBEC3B (apolipoprotein B mRNA editing enzyme catalytic subunit 3B)
- COL1A1 (collagen type I alpha 1 chain)
- CYP1A2 (cytochrome P450 family 1 subfamily A member 2)
- GTF2H2B (general transcription factor IIH subunit 2B (pseudogene))
- HSPG2 (heparan sulfate proteoglycan 2)
- HSPH1 (heat shock protein family H (Hsp110) member 1)
- INHBE (inhibin subunit beta E)
- INPP5D (inositol polyphosphate-5-phosphatase D)
- INVS (inversin)
- IPPK (inositol-pentakisphosphate 2-kinase)
- KAZALD1 (Kazal type serine peptidase inhibitor domain 1)
- KCNK15 (potassium two pore domain channel subfamily K member 15)
- KLHL27 (kelch like family member 27)
- LDLRAP1 (low density lipoprotein receptor adaptor protein 1)
- MTCL1 (microtubule crosslinking factor 1)
- NALF2 (NALCN channel auxiliary factor 2)
- PRAMEF11 (PRAME family member 11)
- PTK2B (protein tyrosine kinase 2 beta)
- SYNRG (synergin gamma)
- XK (X-linked Kx blood group antigen, Kell and VPS13A binding protein)

Down-regulated or lower (20):
- ADAM17 (ADAM metallopeptidase domain 17)
- ADCY2 (adenylate cyclase 2)
- AP3D1 (adaptor related protein complex 3 subunit delta 1)
- ARHGAP25 (Rho GTPase activating protein 25)
- ASMT (acetylserotonin O-methyltransferase)
- BCLAF1 (BCL2 associated transcription factor 1)
- BCR (BCR activator of RhoGEF and GTPase)
- CAPN10 (calpain 10)
- CCL18 (C-C motif chemokine ligand 18)
- CHD8 (chromodomain helicase DNA binding protein 8)
- CHRNA4 (cholinergic receptor nicotinic alpha 4 subunit)
- CIB2 (calcium and integrin binding family member 2)
- CRYZ (crystallin zeta)
- EIF2S2 (eukaryotic translation initiation factor 2 subunit beta)
- IKBKE (inhibitor of nuclear factor kappa B kinase subunit epsilon)
- PLK1 (polo like kinase 1)
- RENBP (renin binding protein)
- RETREG2 (reticulophagy regulator family member 2)
- RRP8 (ribosomal RNA processing 8)
- SLC5A6 (solute carrier family 5 member 6)
